Organism: Homo sapiens
Source: Enrichr library LINCS L1000 Chem Pert
Set type: genes differentially expressed after treatment with a drug or compound
Resource: https://clue.io/

Up-regulated or higher (34):
ABL1, ADH5, AMT, AMZ2, APEH, ARHGAP28, ASRGL1, ASS1, BATF, BUB1, C5, CA12, CACYBP, CBFA2T2, CBLL1, CCL25, CD33, CDHR1, CIZ1, CLCN7, CLTA, CPA4, CRTC3, CRY2, DSG2,
EP400, ERLIN1, FUT9, GNB5, GRID2, GUF1, MNAT1, NAXD, NOTCH1

Down-regulated or lower (19):
IDUA, SNHG20, NRCAM, MTCL1, STK38, NRXN2, IFT74, ADIPOR2, DICER1, NUDT7, ITPR2, SYNRG, CLN8, ATXN2L, NOX4, PRPF18, ANKRA2, CALU, ZSCAN32

Gene set: CPC019 VCAP 6H-BRD-K79131428-10.0
